# MRM1

Organism: Homo sapiens
Source: Harmonizome dataset CM4AI KOLF21J CRISPRi Gene Perturbation Atlas
Set type: gene perturbation
Association: gene-gene perturbation associations by differential expression of gene A following perturbation of gene B
Measurement: gene expression by RNA-seq

mitochondrial rRNA methyltransferase 1 homolog (S. cerevisiae).  (NCBI Entrez Gene Database, 79922)

Increased expression (207):
SIM2, CFAP157, UBE2U, FOXE3, FMO3, C1orf141, CLNK, ICAM4, SIRPB2, C2CD4A, GALNT15, KRT222, CFAP206, PLCD4, CIMIP4, WNT2, ALDH8A1, STAP1, TTLL2, HMGB4, SLC2A5, TBX22, OR2B6, SERPINE1, PDYN,
ROBO4, SPANXB1, SPACA3, NXPE1, FOLR1, NDRG1, LOX, TAS2R5, SLC22A17, TPBGL, NCF1, PCDHGB3, OR13C3, TPSD1, SH2D7, NAA11, TAS2R19, HCRTR2, SP5, MYOM2, ATP1B4, XCL1, AADACL4, GJB1, ETV7,
STRA8, TMEM88, MAG, CIMIP2B, MCHR2, PROP1, MYH7, LOC122455340, ABCC11, TMPRSS7, DOK2, KHDC1L, PCDHGA9, CBLIF, SPMIP9, SPDYE8, REELD1, CTXND1, C20orf204, MINDY4B, CFAP107, PPDPFL, SYT15, CCDC42, ROPN1,
C1QTNF9, C1QTNF8, TBX3, SLAMF1, SH3TC1, TLR6, SCRT1, C10orf62, INSRR, SPDYC, COX8C, GDF9, TAS1R1, ARMC12, C9, CLEC17A, S100G, CDKN2A, OLAH, CDRT15, CFP, TBXA2R, EMP1, TRADD, EMX2,
HSPA1L, MAMDC4, SERPINB11, SYNE3, TNR, MRLN, HAMP, ABCG8, KCNK3, CCL27, KRT3, PRR23A, ERMN, DRD2, MS4A7, GOLGA8R, C22orf31, CNR2, GPR142, NKX6-2, OR13G1, OTOP1, SI, RIPPLY2, SLC4A1,
ITGA11, CHIT1, UTS2R, LRRC15, SPRR2A, ZFP92, PLA1A, HSPB9, SCGB1A1, CD180, VWC2L, GPR62, SULT1C3, LANCL3, ANGPTL6, MSANTD1, PPP1R3A, CIB4, GALNT5, NEUROD4, CSF3R, PTGDS, AMPD1, SLC22A7, IRX5,
FUT3, GPD1, PSMA8, MCOLN3, RPS21-DT, MR1, EXOC2, FMO4, STXBP3, EP400, TXNDC15, SLC8A2, ZBTB41, CRTC1, NOAZFP, FBXW10B, PLAGL1, OR2AG2, PRDM7, ARHGEF38, HS3ST2, NCBP2, DUSP9, RNF180, NXPH1,
REEP1, IZUMO2, CHRNA9, GNGT2, RAB37, BCL3, PROSER1, NFKBIB, SENP6, GANAB, POLI, UNKL, SLC52A1, FBXO10, UGDH, H2AC13, SLC15A5, DPH3, TENT5D, ANKRD53, SHC4, CLIC5, PPP1R3C, WDR35, DUSP22,
GREB1, SUGP1, EEF1AKMT4, USP40, MXD3, CSPG5, RAB7A

Decreased expression (117):
KYNU SULT1C2 BHLHE40 PTGER3 PCDH8 SNRK STING1 PSORS1C1 PSORS1C2 PSCA RNASEL IL1R1 CLCNKA C9orf43 ADAM21 OIT3 NMUR2 RAB36 ARHGAP15 H4C12 CELF6 C10orf105 DDX46 FCRLB CCDC178
SH2D6 TMEM225B ZNF843 PCDHA5 RTL5 EDN1 UCP3 TNFSF13 XK ASB14 CSPP1 ATOSB AEN NCKAP5 BARD1 ABCB4 CAPZA1 ABHD13 SDC3 MRPL19 PROKR2 F8A1 ARID5A ZNF365 TNFSF9
TADA2B CPM HACE1 ENO2 ZNF771 FAXC DNAAF8 NFKBIZ PDGFD PIGL PCBD2 ZBTB42 DCST1 PMPCA ODAD3 ANKRD31 ACTG2 BASP1 TNNC2 NOD2 TMEM81 UBE2D2 CHD9 HDX AASS
SPTBN1 TLL2 KTN1 GIP RORC GPR171 CKS1B ZPR1 BORCS5 CHD1L SNRPD1 PLPPR2 ANO6 PGLYRP1 FLVCR1 MED9 TBL1X UBE2H FAM149B1 MGRN1 KIF24 IRAG1 RMDN3 TRAPPC3 DNAJC27
SEC16A PAM16 RTN3 ZNF880 DENND3 ARHGEF7 ETS2 SLC12A9 RC3H2 ZNF280B BZW1 SLC2A14 PTPRN SUDS3 RBM8A TAF11 ERBIN
